Organism: Homo sapiens
Source: CM4AI KOLF21J CRISPRi Gene Perturbation Atlas, Harmonizome

Up-regulated genes (228):
IL40, H2AC15, CBY2, OTUD6A, SHISA8, ELOA2, ADAM8, F5, LYG1, SLC6A1, NLRP3, LOXL4, LRRC56, PSCA, GP2, EGR2, CORO2A, IL5, KLK5, MUC5B, AQP8, SLC25A52, POP7, PRR35, TPM2,
TLNRD1, PLAAT4, OOSP1, PLPPR4, KATNBL1, CRX, GRHL3, IGIP, GNG4, SNX6, HBM, NIM1K, C1orf105, GLIPR1L2, KYNU, TLR8, GPR22, FAM177B, CIMIP7, EPHB1, MT4, ASB17, IFIT1B, ARHGDIB, PRSS33,
CTSF, VCX3B, MILR1, TMEM59, GOLGA6D, WDR86, CACNG2, GARIN6, ASIC3, ANKK1, SERPINB3, SERPINA5, HERC4, A1CF, PIH1D2, PGR, BFSP2, ACR, SLC38A3, CYBB, RAB25, ANGPTL5, NECTIN4, CSAG3, KCNE4,
CLEC18C, OR52P1, SLC8A1, FBXO40, ZAP70, WFDC9, ZIC4, KLHL31, AMDHD1, SFT2D1, NT5C1B, MIA2, TKTL1, ANXA8, NGB, FYB2, ALB, CTXND1, LRRN4, STYXL1, TADA3, FAM81B, PRB2, DCAF4L1, PAGE2B,
GGACT, DDN, HCLS1, MARK2, MED7, ZNF726, PCDHGB3, PCDHGA4, TXNL1, RAD51, ART4, PRDM12, GATA5, FMR1NB, LPA, ITGA11, MC5R, TDP2, MYADML2, GPBAR1, ULBP3, XIAP, MUC1, CNR2, LCN12,
THOC7, YWHAH, SLC10A5, CLDN16, OSMR, PDE6A, H3C13, PECAM1, HEPACAM, EPHA10, TERB1, TMEM275, OR4D9, CKM, C7orf57, SPMIP3, PRMT3, DUSP9, THEMIS, TMPRSS13, SLCO1C1, RASL11A, NOTUM, SSR3, ARMH4,
NFIX, PEAK3, SEC14L3, KCNV1, DAND5, DMRT1, CWC27, FANCM, HLF, TAMM41, GJB4, PPP1R11, DNAAF19, CDH10, POU2AF1, TMEM255B, PTH, GPAT2, ACOX3, AFDN, TAS2R10, GRXCR1, LHX1, UBASH3A, FUT5,
OIP5, CDHR5, VWC2, IL25, AOC2, LOC114841035, HS3ST6, TMEM74, GPRC6A, ITK, INTS10, RNASE7, FAM220A, ABCA4, IL26, CTXND2, CDKN2B, DICER1, SLC4A1, OC90, C17orf114, TPPP2, PRR29, PCDHGA12, USP50,
DNAJB5, WNT10B, POU2AF2, ZNF648, RAI2, GOLGA6A, HPCAL4, EPCIP, ECM1, ADAT3, PIBF1, GPR150, RP1, FOXL1, H2AC12, ZNF174, DDX43, KCNRG, YIPF7, MAGEA6, CLEC5A, PCDHA11, WASHC2A, UTS2, CMTM7,
UAP1L1, SLC6A4, PXT1

Silenced gene: GTSE1
